Perturbed factor: PHF14 (DataSet_03_443)
Organism: Homo sapiens
Source: KnockTF
Method: differential expression after knockdown or knockout of a transcription factor or cofactor; direction is not given

Most changed genes, in the source's order (500):
PRPH, PRH2, LRRC26, HTR1B, TPSB2, RORC, TH, SLCO1B1, ABCD2, RHCE, CRHBP, ESRP1, SELP, VAT1L, MYL4, NCCRP1, GLRA3, KIF6, CCL24, MIR186, KCNN1, FAM110C, EFHB, C1orf105, TRPM2,
DRD2, ZAP70, CORIN, CA3, MIR23B, TAL2, DACH1, NKX1-2, CAPN9, C20orf141, SNORA5B, OXCT2, HAPLN2, LRRN2, CLDN6, ABCC11, CLEC18A, CDH15, SNORD7, PSG7, SNORA60, CSF2RB, PDGFRA, PACRG, RNF148,
CCR6, FABP3, FAM186B, SERPINF1, PSG2, DDX53, BCAS1, LSP1, NR0B2, BGLAP, ITLN1, GOLGA6L10, CPEB1, BNC1, FLJ30679, NOL4, EXOC3L2, CDKL4, SNORD11, DIRC3, SLC25A18, CAV3, ZBED2, IGSF11, SNORA7B,
CP, ZNF876P, SLC6A3, MEGF10, MZB1, MEP1A, COL19A1, TRIM73, CYP3A5, CPA2, FAM86B2, GLDC, DNAH6, SOX21, GPR78, SULT1A2, DLL1, EDN2, TAS2R19, SPEM1, CHST9, RANBP3L, TRIM74, INSC, KRT17,
LOC100129316, PHF14, MYO18A, TCP11, SPATA6, S100A14, PRELP, SPMIP5, MGMT, LDHC, LRRN4CL, CARD18, TEX12, RBP5, SLITRK5, DIO2, SNORA28, HERC2P7, FOXC2, OMG, IKZF3, KRT33B, ASB16, AZU1, SNORD88A,
KLK14, DLX2, TUBB1, NKAIN4, SLC19A1, CRYBB2, KLHDC7B, LRRC3B, TLR10, GFRA3, LTC4S, BMP5, LGSN, C6orf58, MAS1, DGKB, TRPV6, TRO, PAGE2B, AMOT, PRLR, EPHB6, SH2D2A, EID3, DUSP13B,
CHADL, RNF39, STEAP4, MUSK, AKNAD1, HSPA7, GPR158, H19, ERP27, HPD, GJD3, KCNH4, RUNDC3A, STARD6, CGREF1, LCT, INPP5D, BHLHA15, KRT86, DKK3, MAL, ABI3BP, CADM1, KRT16, ABCA8,
SNORA80B, ALG1L2, CSF1R, KCNJ8, KCNT2, FAM66B, DCAF8L1, PDE6G, GSX2, RMRP, OLFML3, SUSD2, PDE6A, NELL2, RUNX3, VAV3, FNDC7, CAMK1G, DISC1, OLAH, MAT1A, CC2D2B, PITX3, MUC2, PAMR1,
FKBP2, CCDC87, CRYAB, IGSF9B, OLR1, PDE3A, DNAI7, KRT73, MIP, CCDC38, TPTE2P1, MYO16, CYP46A1, CXADRP2, PAK6, CIMAP1C, BCL2A1, WFIKKN1, CRYM, SCNN1B, RRN3P2, MT1JP, RPRML, MEP1B, SERPINB5,
FBXO15, PALM3, LYPD5, SLC17A7, VSTM1, CDC42EP5, MYT1L, TCF23, CIMIP6, RGPD1, MIR3192, SH3BGR, CECR2, RFPL3S, IL2RB, SCN11A, FAM3D, CD200, HGD, UROC1, TF, SERPINI2, MGC2889, GABRG1, HOPX,
CXCL5, ZNF474, SNORD63, PCDHGB8P, PCDHGC4, POU4F3, MYO1G, CYP3A4, WEE2, CALB1, PKHD1L1, CSMD3, SIT1, TLE4, MAGEB18, MAGEB16, XAGE1B, RAB40A, SLC7A11, CFI, TDRD6, TMEM121, APOL4, LAMB2P1, TIMP4,
CDHR4, VWA5B2, TCN2, COL3A1, PTPRN2, TRIM54, SLC6A12, ANGPT1, DIRAS3, HSPB8, ELAPOR1, CSF3, MATN1, RAG1, SERPINA5, SNORD124, SNORD51, TGM4, SPATA12, MRPS24, TUBBP5, DUSP9, LRRC20, RPPH1, CMKLR1,
SYT8, BEST3, SFTA1P, CEBPD, IL12RB1, SACK1B, PLCH2, FGF1, NTRK3, ANXA9, AQP1, ENTPD3, TP63, DMBX1, CYP4X1, SHE, IGFN1, TUBAL3, MBL2, PSD, MRGPRX4, KRT79, OTUD7A, DPEP1, LRRC37A,
CIMAP1D, TMEM59L, ZBTB32, MYH14, GPR45, ZDHHC8BP, GPRIN3, NME5, ECSCR, PCDHA4, LY6G6C, CDH17, KIF12, CST2, ARHGAP9, TMEM45A, VTN, PRSS36, MAFB, BEX1, C5AR1, S100P, PREX1, FGFR3, POLN,
NALF1, PADI2, CLEC4A, CATSPER2, CACNA1H, C16orf86, CACNA1G, TEX19, C2orf78, FRZB, TNNC1, NPFFR2, MTTP, LOC100287846, GRIN1, PI16, ADAMTS8, CAV2, CAMK2B, RAPSN, TMC8, NR5A2, MT1M, SAMD14, DSCAM,
P2RX6P, ZNF117, GPR143, GNG7, GIP, LDB3, PTPRQ, RDH14, PNPLA1, MUC12, KCNJ5-AS1, ANKRD22, SLC4A4, F13A1, KCNQ3, LRRN1, SNCG, SLC1A3, KRT81, ITGB8, GYPC, MYO7B, CDC42SE2, COL6A3, MYO1F,
TRIM34, PHEX, MYOM3, ELOVL7, OPN3, CAPN8, TIE1, PEG10, MYO5B, CNGA1, LRRC15, RAB37, SERPINA1, HES5, TSSK3, SNORA55, LPAR3, OLFM3, PPIAL4G, PPIAL4E, PPIAL4C, CFAP141, SLAMF8, USH2A, LEFTY1,
SNORA14B, OR2T4, IDI2-AS1, MSMB, AGAP5, FAM25A, MIR3944, TSPAN32, SYT9, FAM180B, GNG3, RASGRP2, TRIM29, AKAP3, TAS2R31, RERGL, FIGNL2, MGAT4C, MIR492, ANO4, TRPC4, PCDH20, F10, GRK1, SLC39A2,
NPAS3, KCNH5, MIR1282, SNORD18A, STRA6, NLRC3, SHISA9, MYH11, SLX1A, TMED6, TRPV3, SLC4A1, SCARNA16, DSC3, PRAM1, CNN1, CYP4F12, ATP4A, NPHS1, MIA, IZUMO1, SIGLEC6, FPR3, GP6, TNNI3,
ZNF154, KCNF1, SLC8A1, ACTG2, FOXD4L1, MSTN, MYL1, SGPP2, SCLY, PLCB4, SLA2, MC3R, CASS4, OLIG1, CRYBA4, RASL10A, ARPP21, ZNF197, CACNA2D2, FRG2C, TMPRSS7, SLC15A2, ILDR1, ARL14, BCHE
